CPC017 HEPG2 6H-r(-)-n-allylnorapomorphine-10.0
Homo sapiens, Enrichr library LINCS L1000 Chem Pert

Set type: genes differentially expressed after treatment with a drug or compound
Resource: https://clue.io/

Up-regulated or higher (38):
AAK1 ADH5 ANAPC5 AP2S1 ARIH1 ATP6V0C AVIL BCLAF1 C5 CCL5 CDC14A CRISP1 CSHL1 CTBP2 CYP3A43 DDX17 DDX31 DNAI2 DNTTIP2 EDEM1 EHMT1 ERBB3 FPGS GPRASP3 GUCY1B1
H2BC8 PTK2B PYY ST8SIA3 STX1A TCF7 TGS1 UCP3 VIPAS39 ZNF287 ZNF862 ZNF91 ZXDB

Down-regulated or lower (31):
LHX1, DRD1, NPR2, IGFBP2, BTD, BTF3P11, ATP5MJ, HFE, BRD7, IFT81, AGRN, WASHC3, BPESC1, LHFPL6, GRK6, PDIA6, CDH6, KRT6B, ACTL7A, FGA, SMYD3, EID1, FRZB, PHC1, ITSN1,
CPOX, MYO1F, IL6ST, ARID5B, DECR2, EBLN2
